Organism: Homo sapiens
Source: Harmonizome dataset LINCS L1000 CMAP Signatures of Differentially Expressed Genes for Small Molecules
Set type: small molecule perturbation
Association: gene-small molecule associations by differential expression of gene following small molecule perturbation
Measurement: gene expression by L1000 assay

Increased expression (124):
1060P11.3, AARS1, AHR, AKR1C1, AKR1C2, AKR1C3, ANPEP, ARG2, ARMCX2, ASNS, ASPA, ATF5, BCAT1, BEX1, BGN, CASP10, CBS, CCL2, CCL8, CCPG1, CD38, CFB, CHI3L1, CHMP4A, CLGN,
CREB3L2, CRIM1, CTH, CXCL11, CYP1B1, DAPK1, DDIT3, DDIT4, DNAJA3, ELOVL5, EPAS1, FOSL2, FTL, FYN, GALC, GALNT1, GARS1, GDF15, GPNMB, H1-2, H2AC6, H2BC12L, H2BC5, H2BC6, H2BC7,
H2BC9, HERPUD1, HS2ST1, HSPA13, IDO1, IFRD1, IGF1R, IL1R1, KYNU, LAMP3, LCN2, LY96, MAFF, MAN1A1, MT1F, MT1G, MT1HL1, MT1X, MTHFD2, NECTIN3, NFIL3, NIBAN1, NKG7, NPC1, NRCAM,
NUPR1, PCK2, PDLIM5, PHGDH, PHLDA1, PLIN2, PLSCR4, PMP22, PRSS3, PSAT1, PTGDS, RB1CC1, RGS4, RHOBTB3, RIOK3, RNASE1, RND3, S100A8, SCD, SEC63, SHMT2, SLA, SLC75A1, SLC7A1, SLC7A11,
SOD2, SQSTM1, SRGN, STAMBP, STC2, TBC1D31, TCEA1, TGIF1, THBS1, TMEM176A, TMEM176B, TNFAIP6, TP53, TPD52L1, TPSAB1, TPSB2, TRIB3, TSC22D3, UCHL1, VEGFA, WARS1, XBP1, XPOT, YARS1

Decreased expression (43):
- SLC5A6 (solute carrier family 5 member 6)
- DUSP2 (dual specificity phosphatase 2)
- TRIM14 (tripartite motif containing 14)
- MPZL2 (myelin protein zero like 2)
- HMGCS1 (3-hydroxy-3-methylglutaryl-CoA synthase 1)
- DERA (deoxyribose-phosphate aldolase)
- DDX3Y (DEAD-box helicase 3 Y-linked)
- RRM2 (ribonucleotide reductase regulatory subunit M2)
- TERT (telomerase reverse transcriptase)
- MYO6 (myosin VI)
- RPS6KA1 (ribosomal protein S6 kinase A1)
- LYST (lysosomal trafficking regulator)
- DEGS1 (delta 4-desaturase, sphingolipid 1)
- RASA4 (RAS p21 protein activator 4)
- SOX11 (SRY-box transcription factor 11)
- CX3CR1 (C-X3-C motif chemokine receptor 1)
- KDM5D (lysine demethylase 5D)
- LMNB1 (lamin B1)
- ID3 (inhibitor of DNA binding 3)
- PODXL (podocalyxin like)
- LGMN (legumain)
- ADRB2 (adrenoceptor beta 2)
- MTA1 (metastasis associated 1)
- ACAT1 (acetyl-CoA acetyltransferase 1)
- LUC7L3 (LUC7 like 3 pre-mRNA splicing factor)
- HSPA8 (heat shock protein family A (Hsp70) member 8)
- BCHE (butyrylcholinesterase)
- CDC42 (cell division cycle 42)
- F12 (coagulation factor XII)
- FHL1 (four and a half LIM domains 1)
- GPRC5A (G protein-coupled receptor class C group 5 member A)
- SCNN1A (sodium channel epithelial 1 subunit alpha)
- RAD23B (RAD23 nucleotide excision repair protein B)
- COL4A6 (collagen type IV alpha 6 chain)
- NT5DC2 (5'-nucleotidase domain containing 2)
- FEN1 (flap structure-specific endonuclease 1)
- KRT7 (keratin 7)
- S100A2 (S100 calcium binding protein A2)
- EIF1AY (eukaryotic translation initiation factor 1A Y-linked)
- ICMT (isoprenylcysteine carboxyl methyltransferase)
- TAGLN2 (transgelin 2)
- CTSZ (cathepsin Z)
- COL4A5 (collagen type IV alpha 5 chain)

Gene list: BRD-K10705233_GW405833 hydrochloride_PL21_6.0_h_40.0_um
